Organism: Homo sapiens
Source: Harmonizome dataset Tahoe Therapeutics Tahoe 100M Perturbation Atlas
Set type: drug perturbation
Association: gene-drug perturbation associations by differential expression of gene following drug perturbation
Measurement: gene expression by RNA-seq

Increased expression (100):
PDE4D DST PSD3 CDH11 COL8A1 KYNU PLEKHA5 EFNA5 MAML3 PM20D1 PRKN SRGAP1 PDE3A SLC2A13 PDE10A P3H2 ANTXR1 SMOC1 EPB41L3 RPS6 SLC39A8 PTEN IMMP2L PDE7B KIAA0825
RPS23 PRKAA2 CSGALNACT1 HERC4 DOCK4 CTIF ATP2B1 ZSWIM6 VCL PBX1 MSN PITPNC1 IGFBP3 ATP1B3 RPS2 RPS17 RAD51B EEF1A1 EPHA4 MDM2 ASTN2 ADAMTS6 BCAS3 RPL21 DOCK5
COL4A6 AKAP12 RPL3 GPC6 CHD1 RPL17-C18orf32 RPS19 SPOCK1 BPTF GRAMD1B PFN1 GREM2 TXNIP SLF1 CADM2 SCARA5 NCAM2 SLC38A2 POTEF GLRX FBXL17 FER SLC7A11 ATP5F1E SORBS2
DNER PLCB1 CLU EXOC4 UACA ANK3 MYPN RPL36 PTPN14 RFX3 TFPI MARCHF1 FLRT2 CTNND2 CRIM1 CALM1 ZEB2 PCDH15 MPP2 METTL15 ENO2 TBC1D5 RNF145 LPGAT1 RPS13

Decreased expression (100):
FN1, HSP90B1, CD55, NAMPT, HSPA5, CYP1B1, TPT1, VIM, TM4SF1, UBC, CANX, PTMA, RASSF8, PCBP3, ENO1, RPS27A, ASPH, CDH13, HSP90AA1, PGK1, SPAG9, BZW1, KDM3A, CXCL8, MYOF,
SOX4, SOD2, LOC112694756, RPLP1, RPS24, CTSL, HSP90AB1, SQSTM1, LDHA, AGAP1, INHBA, NAP1L1, ANXA2, BMERB1, SPTBN1, HNRNPA2B1, OGA, GNAS, TMSB4X, RPL38, DGKD, IER3, LRRFIP1, VDAC1, TGFBI,
SLC2A3, DYNC1H1, RHOB, KPNB1, NCOA7, AKR1C1, LMAN1, TENM3, CTNNA1, PJA2, CALU, CCDC68, ABL2, BTG1, EIF4A1, PTPN12, NPM1, SH3KBP1, SEMA3A, FLNB, AHNAK, PRRC2B, TMSB10, WARS1, RPLP0,
RPL26, DDIT4, ACTG1, PNRC1, PPP1R3C, OSMR, SCD, GNB1, IFIT3, PDIA4, NPEPPS, FTL, YWHAE, TXNRD1, CD44, AGFG1, AOPEP, NPAS2, GFPT1, LMNA, STC1, APP, SLC25A37, RPH3AL, IFIH1

Gene set: Aliskiren_NCI-H460
Aliskiren perturbation in NCI-H460 cell line (Tahoe Therapeutics)
